Organism: Homo sapiens
Source: Enrichr library LINCS L1000 Chem Pert
Set type: genes differentially expressed after treatment with a drug or compound
Resource: https://clue.io/

Up-regulated or higher (142):
AAGAB ABCA5 ABHD2 ACAA2 ACAT2 ADAP1 ADAP2 AFF1 AGPAT1 AHCYL2 AKAP9 AKR1C2 ALDH7A1 ALPI AP1M2 APOA1 ARFGAP1 ARHGEF2 ARL4C ATP6V0E1 AURKA BAP1 BEST2 BGN BHMT2
BTF3P11 BZW1 C11orf71 C1QA C1QB C9ORF38 CA5BP1 CACNA1D CACNB2 CALM1 CAPN6 CCKBR CCND2 CCT6A CD163 CD44 CD58 CDC40 CDK10 CDK13 CDKN2A CDYL CHIT1 CHMP6 CHST3
CIB2 CMPK1 COPS3 COPZ1 CPED1 CPNE3 CREBL2 CRIM1 CTSS DCTD DHRS12 DLGAP4 DMWD DNAJC7 DNMT3L DR1 ECEL1 EDA2R ELP4 EMG1 EPHA3 EPOR EPS8L1 ETF1 FBXO24
FCER1G FRMPD1 FRS2 GHR GLE1 GLP2R GOLGA1 GRB10 HAB1 HERC6 HPRT1 HSPH1 IFNA2 IGHM IL6ST KCNF1 KCNH6 KCTD14 KDM5A KIAA1549L MCOLN1 MEIS3P1 MELK MTF2 NFIB
NFKB2 NOL3 NPAS1 NPEPL1 NPRL3 NPY NRSN2 NRTN OLFML2B OSGIN1 PIK3R3 PLEKHM1 PLXND1 PRX PSME2 RAB11B RASA1 RASGRF1 REEP4 RETREG2 REX1BD RPA1 RREB1 SCP2 SLC14A2
SLC5A6 SMC1A SPINK2 SRCAP STUM TCP10L3 TFCP2 TOR1A UTP14A VCAM1 WDR26 WNT7A WSB2 ZNF586 ZNF813 ZNF814 ZNF816

Down-regulated or lower (176):
AASDHPPT, ABI2, ABL2, ACSL5, ADCK2, ADCY2, AGER, AICDA, AJAP1, AKT1, ALDH3A2, ALX3, ANAPC5, ANK1, APEX1, APOBEC3G, APPBP2, ARHGAP15, ARHGAP32, ARHGAP33, ASPH, ATP2A3, ATP8B2, BCLAF1, BHLHE40,
BICD2, BLCAP, BLK, BMP4, BRF2, C1orf56, CACYBP, CAD, CALB2, CALM1, CALML5, CALU, CALY, CAMSAP1, CASP3, CBFA2T2, CBLB, CBX8, CCDC81, CCNP, CCNT2, CD207, CD24, CDC25B, CDC27,
CDHR1, CDK16, CDK5RAP3, CDKN2D, CFLAR, CHMP2B, CHRNA4, CLEC7A, CLTB, CLXN, CMAS, CNOT6, CNPY2, COCH, COL10A1, COL11A1, COL16A1, COLEC11, COPE, COX7A2, CPLANE1, CPSF1, CPSF7, CREB1, CRHR2,
CRIPT, CRISP3, CRK, CROCCP3, CRY2, CRYBB2P1, CRYZ, CSGALNACT2, CTSB, CYP1A1, DCAF11, DFFB, DHX34, DPT, DYRK1B, EAF2, ECPAS, EFCAB11, EIF1AX, EIF5A, EPAS1, ERG, EVX1, FAM162A, FBLN1,
FDPS, FN1, FRMPD4, GABRR2, GAPDH, GCNT1, GFPT1, GK2, GNAO1, GNB5, GNG5, GTF2H5, GYG2, H2BC12, HAX1, HBB, HDAC6, HLA-DQB1, HMG20B, HNRNPA3, HOXB8, ID3, ID4, IGF1R, ILK,
IPO7, ITGB3BP, KCNA6, KIAA0319L, KIF1C, KIF20B, KRAS, KRT19P2, LBR, MAGI1, METRN, MFNG, MSH6, MTFR1, NAV2, NOC2L, NOX4, NPAS2, NPR2, NR2F6, NR4A3, NRIP3, NRXN3, NTRK2, NTRK3,
P3H2, PIGB, POP4, PPFIBP2, PPWD1, PRKCI, PSRC1, PUF60, QKI, RIMBP2, RPAP1, RPL39L, RUVBL1, SEC22B, SENP6, SHB, SNCA, SRC, STAMBP, TMCO1, TOP2A, TPD52L2, TSSK2, TWF2, UBE3B,
YME1L1

Gene set: CPC012 NPC 24H-trichostatin a-10.0
